# CPC009 PC3 24H-BRD-K51377689-10.0

Organism: Homo sapiens
Source: Enrichr library LINCS L1000 Chem Pert
Set type: genes differentially expressed after treatment with a drug or compound
Resource: https://clue.io/

Up-regulated or higher (31):
P4HA2, HNRNPH3, ERLIN1, ALDOB, AMZ2, CD81, DTL, PTK2B, SNHG20, SMC1A, CD40, ATF1, CDKN2D, HOMER2, ABCA1, POLD4, CGGBP1, ERGIC3, IFNA2, HEBP1, AMDHD2, SYNGR3, HOXA11, DCUN1D4, AGO2,
AKAP13, CLN3, ARHGAP28, CDHR1, AKT1, BNC2

Down-regulated or lower (24):
AFF1, OR10J1, ZNF83, TRIM2, ALDH7A1, CCND1, CHD8, COPS8, ALPK1, COPS7B, ZDHHC6, RAB27A, HDAC6, LSR, AURKA, IL12A, ASMT, GPR161, CAPN10, TRAPPC6A, NOX1, HFE, NRP1, CAPNS1
